# CPC006 HA1E 6H-trichostatin a-10.0

Organism: Homo sapiens
Source: Enrichr library LINCS L1000 Chem Pert
Set type: genes differentially expressed after treatment with a drug or compound
Resource: https://clue.io/

Up-regulated or higher (212):
FRMPD1, FYN, C2CD2L, CSTA, ESYT1, CHRDL1, PSEN1, EXOG, XK, MELK, RADX, WASHC3, SPIDR, CFH, ARID1A, COCH, CASP1, HSPH1, TCF21, HES1, ARHGAP28, AP1S1, DICER1, CLEC1B, SLC38A6,
MEST, NPHP4, ALG8, GOLGA1, CMPK1, FOXC2, AKAP9, NR0B1, CRISP1, PLS1, BAX, CIB2, RFPL2, TCP10L3, PLPBP, NFATC3, KCNQ1, CA12, ABR, IL6ST, SRC, MTERF3, MTF2, ASRGL1, IDS,
CDK13, ENDOU, EP400, KIF18A, C1QA, CREG1, ESR1, ZZEF1, BABAM2, ELK1, LARP1, ZNF512B, GNB5, COPS7B, HLA-DRA, AURKA, HNRNPH2, DRD1, ANXA11, IFT81, CASQ2, ALMS1, GRN, RETREG2, CCDC144A,
AR, COL1A1, EPHA3, AOX1, ZSCAN16, PRPF18, CYP11A1, CBFA2T2, EBP, LAP3, PROS1, AGPAT1, FUT1, CAMK2B, UBE2C, BTF3P11, CTSS, CYP2R1, HERC6, IL17RC, GK, DHRS12, FBXO24, CCNA1, ANKRA2,
TRIM2, NR0B2, GRM1, GUCY1B1, HMOX2, NOTCH1, TAF7L, ITGA8, IGHM, BNIP3, GBE1, C6orf47, STUM, DST, APBB2, COPS8, PTMA, GYG2, ABCA3, CNOT8, DMTN, TGFBR2, CDS2, PPM1G, NAXD,
CTNNA1, ANGEL2, ZSCAN12, CALCRL, ABHD4, ALDOA, NSG2, CNOT3, DCTD, FBXL12, KIR3DL1, C1QB, KAZN, NABP2, AMACR, ADAMTS7, RIPOR1, CACNA1F, C5, ITSN1, DDX52, MCOLN1, AMZ2, KAZALD1, LETM1,
IL16, CACNA1D, ATP2B2, HOMER3, HMGXB4, ATP6V0A2, APOE, AQP4, CSF2RA, ENPP1, ADAM17, DNAH3, DPT, ATP5MG, ETAA1, ADH5, PRSS53, TAF9B, TMEM97, BATF, DSG2, GADD45A, PXMP2, TGFB2, CDC14B,
APAF1, TEDC2, AKR1C3, APEH, ACADL, ALDH9A1, ATP6V0E1, ADAM23, ZNF586, ABI2, ITPK1, CRH, CPOX, APOA1, NRSN2, COL18A1, ARL4C, ATP6V1F, GUCY1B2, CUL4B, APMAP, ALDH7A1, CPNE6, TMEM230, TADA3,
DKK3, ZYX, KCNA2, CD8B, AHCYL2, FAM182B, PRKCQ, FKBP3, DAPK1, DCTN5, GNAI3, KAT2B

Down-regulated or lower (161):
AASDHPPT, ABCF2, ACO1, ACTR2, ACTR5, ACVR1, ACYP2, ADD3, ADM, ADSL, AGK, AIMP2, AKTIP, AMD1, AP3D1, APAF1, APC2, ARHGAP25, ARHGAP44, ARHGEF40, ARID5B, ARIH2, ARL3, ASGR1, ATP2A3,
ATP2C1, ATP6V0E1, B3GALT1, BABAM2, BAHCC1, BBS4, BCR, BIN1, BMP4, BMP7, BORA, BPHL, BRF2, BTK, C2CD2, CAD, CADM4, CALY, CAMSAP1, CAPN1, CARD10, CASP3, CBX3, CCDC88A, CD24,
CD28, CD3G, CDH18, CDK5RAP3, CELSR1, CEP43, CHD3, CISD1, CLASRP, CLDN7, CNPY2, COA1, CRHR2, CROCC, CSPG5, CTRL, CXCR4, CYFIP2, CYLD, DAXX, DDAH2, DDX3X, DDX43, DEGS1, DHX34,
DKK3, DMAC2L, DMP1, DNAH17, DNAH9, DNAJC6, DOK4, DRAM1, DTX3, EIF4A1, EIF4G1, ELF5, ELMO1, EPHB1, ESR2, EXOSC4, EYA2, FAM149B1, FBXO28, FDFT1, FGA, FGFR1, FHL2, GAA, GAL,
GAPDH, GET1, GFI1B, GHITM, GMIP, GNAS, GNPDA1, GPR25, GRIN1, GTF2H5, H2AC8, H2BC9, HFE, HLA-DMA, HROB, HSD17B11, IL4R, JMJD6, JPT2, KBTBD2, KCNK5, KHDC4, KNG1, L1CAM, LINC01565,
LIPA, LPCAT4, LYRM1, MAPKAPK2, MCF2L, METRN, MNAT1, MYL9, MYO1F, NOSIP, NOX4, NPR2, NTRK2, NUS1P3, NUSAP1, PCM1, PDIA3, PRDX6, PTPN1, PTPRF, RAC2, RBM12B, RECK, RFX5, RPN1,
SH3BP5, SMNDC1, STAT5B, TCERG1, TMCO1, TMPRSS3, TNPO2, TP53BP1, TPSB2, TRMT5, TUBB6
